Lenalidomide (hemihydrate)_BT-474
Homo sapiens, Harmonizome dataset Tahoe Therapeutics Tahoe 100M Perturbation Atlas

Lenalidomide (hemihydrate) perturbation in BT-474 cell line (Tahoe Therapeutics)

Set type: drug perturbation
Association: gene-drug perturbation associations by differential expression of gene following drug perturbation
Measurement: gene expression by RNA-seq

Increased expression (100):
PDLIM5, ANKRD36C, ITCH, GAPDH, ITGA3, NRIP1, FNDC3A, STAT1, LUC7L3, ITGB1, GPRC5A, KIAA1217, TSC22D2, VCL, ZNFX1, LIMCH1, SMYD3, ADARB1, FAM13A, UBAP1, IGF2, RTN4, MT2A, ITGA2, ATP8B1,
WSB1, HSPD1, FBXO11, DOCK5, TMEM165, FOXO3, CDH15, EIF2AK2, EXT1, RAD51B, YAP1, RPL30, MCL1, KTN1, ZBTB43, LRRFIP1, KPNA4, GBE1, P4HA1, MED13, PLSCR1, ATP2B1, CCNY, YEATS2, PRELID2,
ESYT2, MYOF, GNA13, NFAT5, MYH9, RBM25, ERO1A, ITGB5, TAOK3, WDR45B, FGD4, RAB6A, TNFAIP8, HLA-B, ANKRD12, USP53, TRA2A, EFNA5, STAT3, NPC1, CTNNB1, FGB, IFI6, ZNF148, SMURF2,
LPP, TRIO, PAWR, AP2B1, CCNL1, RBPJ, SP100, BZW1, PPP1R12A, TPM4, SEPTIN7, ZNF841, PARP14, SMURF1, CSNK1A1, PHIP, EGFR, SLC38A2, CREB5, SMG1, VAPB, PPME1, ARB2A, B2M, TTC3

Decreased expression (100):
- ERBB2 (erb-b2 receptor tyrosine kinase 2)
- ZMYND8 (zinc finger MYND-type containing 8)
- RPL23 (ribosomal protein L23)
- HMGCS1 (3-hydroxy-3-methylglutaryl-CoA synthase 1)
- CATSPERB (catsper channel auxiliary subunit beta)
- IGFBP5 (insulin like growth factor binding protein 5)
- TRPS1 (transcriptional repressor GATA binding 1)
- LASP1 (LIM and SH3 protein 1)
- PTMA (prothymosin alpha)
- ACACA (acetyl-CoA carboxylase alpha)
- PBX1 (PBX homeobox 1)
- TMEM123 (transmembrane protein 123)
- INPP4B (inositol polyphosphate-4-phosphatase type II B)
- CDK12 (cyclin dependent kinase 12)
- THSD4 (thrombospondin type 1 domain containing 4)
- RARRES1 (retinoic acid receptor responder 1)
- EHMT1 (euchromatic histone lysine methyltransferase 1)
- SHANK2 (SH3 and multiple ankyrin repeat domains 2)
- MLLT6 (MLLT6, PHD finger containing)
- TC2N (tandem C2 domains, nuclear)
- ASPH (aspartate beta-hydroxylase)
- HSPA5 (heat shock protein family A (Hsp70) member 5)
- SERPINA3 (serpin family A member 3)
- ELOVL5 (ELOVL fatty acid elongase 5)
- FTH1 (ferritin heavy chain 1)
- ARFGEF2 (ARF guanine nucleotide exchange factor 2)
- CEP250 (centrosomal protein 250)
- PTPRN2 (protein tyrosine phosphatase receptor type N2)
- VCP (valosin containing protein)
- HNRNPA2B1 (heterogeneous nuclear ribonucleoprotein A2/B1)
- RPL19 (ribosomal protein L19)
- PSMD3 (proteasome 26S subunit, non-ATPase 3)
- MUC6 (mucin 6, oligomeric mucus/gel-forming (gene/pseudogene))
- IL1RAPL2 (interleukin 1 receptor accessory protein like 2)
- YPEL2 (yippee like 2)
- NCAM2 (neural cell adhesion molecule 2)
- TMSB4X (thymosin beta 4 X-linked)
- KAZN (kazrin, periplakin interacting protein)
- NAALADL2 (N-acetylated alpha-linked acidic dipeptidase like 2)
- FASN (fatty acid synthase)
- DDX5 (DEAD-box helicase 5)
- KRT18 (keratin 18)
- SLC24A3 (solute carrier family 24 member 3)
- EXOC4 (exocyst complex component 4)
- EIF4G2 (eukaryotic translation initiation factor 4 gamma 2)
- DENND1A (DENN domain containing 1A)
- ZNF217 (zinc finger protein 217)
- RIMS2 (regulating synaptic membrane exocytosis 2)
- RAD21 (RAD21 cohesin complex component)
- LRP1B (LDL receptor related protein 1B)
- ZC3H11A (zinc finger CCCH-type containing 11A)
- ACSL3 (acyl-CoA synthetase long chain family member 3)
- BCAS1 (brain enriched myelin associated protein 1)
- YWHAB (tyrosine 3-monooxygenase/tryptophan 5-monooxygenase activation protein beta)
- GMDS (GDP-mannose 4,6-dehydratase)
- ANK3 (ankyrin 3)
- AUTS2 (activator of transcription and developmental regulator AUTS2)
- KIF1A (kinesin family member 1A)
- ALCAM (activated leukocyte cell adhesion molecule)
- ATP1B1 (ATPase Na+/K+ transporting subunit beta 1)
- SCD (stearoyl-CoA desaturase)
- TRAPPC9 (trafficking protein particle complex subunit 9)
- BRWD1 (bromodomain and WD repeat domain containing 1)
- PIK3R3 (phosphoinositide-3-kinase regulatory subunit 3)
- CD164 (CD164 molecule)
- EIF2AK1 (eukaryotic translation initiation factor 2 alpha kinase 1)
- SEPTIN11 (septin 11)
- SOD2 (superoxide dismutase 2)
- TTC6 (tetratricopeptide repeat domain 6)
- SMIM14 (small integral membrane protein 14)
- ZFAND3 (zinc finger AN1-type containing 3)
- POTEF (POTE ankyrin domain family member F)
- PRLR (prolactin receptor)
- NFKBIA (NFKB inhibitor alpha)
- TCN1 (transcobalamin 1)
- SQSTM1 (sequestosome 1)
- GPC5 (glypican 5)
- NFIA (nuclear factor I A)
- TENM2 (teneurin transmembrane protein 2)
- SERPINB3 (serpin family B member 3)
- HS6ST3 (heparan sulfate 6-O-sulfotransferase 3)
- HMGB1 (high mobility group box 1)
- SERPINB4 (serpin family B member 4)
- ZFP36L1 (ZFP36 like 1 zinc finger CCCH-type)
- APP (amyloid beta precursor protein)
- MUCL1 (mucin like 1)
- HIF1A (hypoxia inducible factor 1 subunit alpha)
- UQCC1 (ubiquinol-cytochrome c reductase complex assembly factor 1)
- SRSF1 (serine and arginine rich splicing factor 1)
- PLCB4 (phospholipase C beta 4)
- MICAL2 (microtubule associated monooxygenase, calponin and LIM domain containing 2)
- IPO7 (importin 7)
- FDFT1 (farnesyl-diphosphate farnesyltransferase 1)
- NRCAM (neuronal cell adhesion molecule)
- ACSS2 (acyl-CoA synthetase short chain family member 2)
- MBD4 (methyl-CpG binding domain 4, DNA glycosylase)
- DIP2C (DIP2 acetate--CoA ligase C (putative))
- TANC1 (tetratricopeptide repeat, ankyrin repeat and coiled-coil containing 1)
- MACROD2 (mono-ADP ribosylhydrolase 2)
- CALM2 (calmodulin 2)
